Screen: Cell-essential genes in CAL-29
Species: Homo sapiens
Database: BioGRID ORCS
Description: To identify gene hits at an FDR < 0.05, ORCS estimated FDRs for the CERES Avana dataset using customized gold-standard positive and negative sets of genes. The custom positive set included genes essential in at least 90% of cell lines in both the CERES Avana dataset (PMID:29083409) and the 10 lines included in Bertomeu et al. (PMID:29038160). The custom negative set included genes essential in zero cell lines from one of the two datasets and in <=10% of the other dataset.
Cells: CAL-29 (Bladder Carcinoma)
Setup: Timecourse, 21 Days
Phenotype: cell proliferation
Library: Avana (CRISPRn, knockout, Cas9)
Format: Pool, negative selection
Genes scored: 17670
Analysis: CERES
Hit criterion: Score.2 (FDR) < 0.05
Study: Meyers RM (2017), PMID 29083409

Hits (1854):
EEF2, RAN, BUB3, SNRPD1, TRMT112, RRM2, POLR2L, SARS1, PSMB3, SNRPD2, CDC123, RPS20, PSMA6, TBC1D3C, DBR1, TSR1, ANKLE2, RPL12, POLR3H, DDX49, AIRIM, PSMD14, PSMD7, EIF2S1, RACK1,
MYC, PSMA1, CCT3, SNRNP200, LSM2, DNAJC17, PSMA3, RPS15A, RPL27, SNRPE, ETF1, CLNS1A, LUC7L3, RPL4, RPS11, PHF5A, PPWD1, MASTL, YJU2, KPNB1, RPL11, RPS29, SF3B5, YARS1, RBM22,
NUP43, TBC1D3H, WDR43, GGPS1, PCNA, CDC45, POLD3, DTYMK, SF1, CDC5L, RPL23, INTS11, RPP21, PMPCA, XAB2, SS18L2, SNRPB, YRDC, CDK7, CDC16, RPS9, PDCD2, WEE1, GINS2, WDR82,
UTP15, PRPF19, SMU1, TOP2A, RPLP2, CDCA8, ATP6V0C, PRPF8, VPS25, SOD1, KIF11, METTL16, SF3A1, SPOUT1, POLR1C, PRELID1, CWC22, OSGEP, RUVBL1, POLR2E, MIS18A, COPA, BIRC5, ELOB, GUK1,
SF3A2, DTL, NEDD1, CDC23, CHMP6, NCAPG, UTP4, RPL8, CKAP5, CHAF1B, MTBP, AARS1, ATP6V1B2, CDK1, ESPL1, SF3B4, TXNL4A, PAFAH1B1, SNRPF, ANAPC11, WDR18, RPL37, RRM1, LONP1, MMS22L,
PSMB4, FBL, RUVBL2, CLTC, WDR55, VCP, RFC3, PDRG1, TIMM10, TUBB, COPB1, SRSF2, DHDDS, POLR1A, PSMA5, HAUS1, POLR2A, TRNT1, PUF60, RPL18, IPO7, SNRPA1, PWP2, NARS1, UBL5,
PSMA2, DONSON, EIF3B, NCBP2, SF3B3, SRSF7, NOL10, DDB1, EIF3G, DYNLRB1, ATP6V1A, EIF4A1, DHX33, PELP1, FARSB, PSMB5, SAE1, RPS16, SNAPC5, PDCD11, SNAPC1, RFC2, RCC1, RABGGTB, ANAPC2,
MAK16, RPS6, PSMD6, POLR3B, CIAO1, HYOU1, RRP12, RPS19, LRR1, URB1, RNGTT, POLR2I, ATP6V1G1, MED30, SUPT5H, CHCHD4, XPO1, WDR75, ATP6V1F, NOP10, ACTL6A, POLR3A, ARL2, MED11, PSMD13,
ILF3, CDC20, VHL, RPLP0, VMA22, COPG1, TRIAP1, RNPC3, CDC27, WDR77, SNW1, HNRNPK, TBCB, DPAGT1, CENATAC, RPS13, RPL7, SBDS, ERH, PCBP2, POLR2B, CCT4, TARS1, U2AF1, KARS1,
RSL24D1, POP5, EIF3A, EIF3CL, ZNHIT2, MCM5, COPS6, NSF, AFG2B, DDX10, POLD1, CHEK1, ATP1A1, NOP58, TRAPPC3, TIMELESS, SUPT6H, YKT6, DDX55, RPL9, RPA1, POLR2J, RPS18, RBM25, TINF2,
GPN3, LTO1, MCM2, MTREX, ALG11, SYS1, PSMA4, RPAIN, TTC27, PRPF6, RPL5, AURKB, TAF1C, EIF3E, NIP7, LYRM4, DDX56, GRB2, BYSL, CENPK, CENPN, NMT1, SNAPC2, HAUS5, BRF2,
SDE2, TUBGCP2, NUP85, POLR2D, MCM7, RPS25, GTF3A, ARMC7, CAPZB, SMC3, CCT2, RPL10A, UBTF, AP2S1, U2AF2, PPA1, COPS3, TOMM22, WDR7, HARS1, NUTF2, ADSL, COPB2, CPSF4, PSMD3,
RPL3, DNM2, EIF1AD, CDC7, RPP40, NUP93, ATP6V0B, PKMYT1, ECD, TAF6, SNRNP25, CPSF1, SAP18, NDOR1, RSL1D1, ISCU, ZPR1, ELL, SPC24, RAD21, MVK, DHX37, DDX54, PRPF31, DUT,
NPLOC4, ALDOA, EIF3I, PRPF38B, MAD2L2, PSMB6, RPS12, FAU, PLK1, SLU7, NELFB, PFDN2, URI1, DYNC1I2, MDN1, HNRNPC, CHMP2A, RRS1, DDX41, CARS1, RABGGTA, ZMAT2, SNU13, WDR5, LSM3,
CIAO3, PPP1R12A, SRSF3, RPL19, ALG1, GTF2B, PRMT1, RPL32, GEMIN5, TARDBP, NACA, CRCP, INTS9, LSM8, MTOR, GNL2, PSMC5, PRPF38A, BUB1B, TXN, UTP20, XPO5, DHX15, BRD4, ECT2,
GINS1, RPS14, PPP1R8, NOL9, CFAP298, PSMD4, KRI1, EIF2B3, POLE2, NVL, BUD31, RPS24, KIF18A, HEATR1, ANAPC4, WDR74, RPN1, RPL31, USP5, INTS1, SRP14, UBR4, TUBG1, XRCC6, PSMA7,
COG3, RPL27A, INTS3, TFRC, CDIPT, LETM1, EIF5, NAE1, DCTN5, RBM8A, DYNC1H1, QARS1, PRIM1, SNRNP70, PSMB2, SSU72, PPP4C, DHPS, EXOSC10, YARS2, NUDT21, RPL18A, ELP5, LSM7, SNRPG,
TOMM40, EIF2B2, PIK3C3, DCTN6, ACTR2, SCAP, SNF8, DHX8, EMC1, PABPC1, ALG2, HNRNPU, RPL14, RPP14, EXOSC8, CACTIN, DAD1, PHB1, PGD, RBMXL1, TRRAP, TMA16, RBBP4, RPS3, CDK9,
SLC39A7, GTF2A2, GNB1L, SRP54, CSNK2B, GPN1, RPA3, CHMP1A, TANGO6, SPC25, POLR2G, ATP2A2, ELP6, WARS1, SNAPC3, RBM14, HSPA9, NFS1, NDC80, TPI1, TUT1, RPL24, POLR3K, CTPS1, THG1L,
SON, PAM16, POLE, MED8, INTS4, SFPQ, MED4, FNTB, POLR2C, CHD4, PPP2R1A, UPF1, MAT2A, CMTR1, PMF1, RPS27A, NIFK, GAPDH, TMEM258, TRAPPC1, PPP6C, RPS8, RPS17, IMP3, PSMD1,
CTDNEP1, PAK1IP1, EXOSC4, ARCN1, PAXBP1, UBE2M, PTPN23, PSMC3, PIK3CA, NUP205, SEC13, AHCTF1, RPA2, NEDD8, ZNF830, PRMT5, EEF1A1, CTCF, VPS4A, ACTB, CCT8, SNRPC, PSMD11, HINFP, ERCC2,
SF3B1, H3C15, PPIL4, PKM, H2BC11, EIF3M, RPS3A, TRAPPC4, GPN2, GSPT1, RPL7A, TRAPPC8, MRTO4, THOC3, SOD2, EFTUD2, PSMC6, GMPPB, EIF4A3, WDR3, PRC1, DDX42, TKT, NMD3, CLP1,
CRNKL1, ORC6, THAP1, RACGAP1, NCBP1, PPIL1, EIF3F, THOC7, BMS1, SMC4, GPS1, EXOSC6, NOP56, ISY1, TSG101, EMC3, GTPBP4, EIF5A, HSPD1, GET1, ELP3, BRIX1, IARS2, POLA2, RTCB,
RPS28, WDR12, IMP4, AFG3L2, SMC2, NUP133, MCM4, RRN3, SNRNP27, EPRS1, MMS19, SSRP1, FCF1, METTL14, SRBD1, CPSF2, NOP2, NAA15, CHAF1A, TBL3, TCP1, BCLAF1, SRRM1, SLC7A6OS, CIAO2B,
NAT10, BUD23, MRPL21, HNRNPM, RPS15, NOC4L, INTS5, NOC3L, RNMT, PSMG4, IARS1, KIN, IFITM3, RAB6A, KIF23, NUP88, UBA2, ILF2, CSE1L, NUS1, RPTOR, RAD9A, ABCE1, NOB1, GTF2H4,
USP36, TSEN54, COASY, MSTO1, HSPE1, RPS27, RPL26, SMG6, VARS1, CENPW, FDPS, KAT8, PMPCB, PSMD2, RPSA, RIC1, PLA2G10, MIS18BP1, FDXR, SF3A3, MARS1, DMAP1, UBE2N, VIRMA, RBBP5,
SNRNP35, EMC7, HAUS3, COPS4, UFM1, DDX51, SBNO1, CPSF3, TRAPPC5, RPL6, CHERP, SHQ1, PPP1R2, PSMC1, PPAN, SGO1, CCNH, DDX47, SRSF11, RANGAP1, CSTF3, FOXD4, ZMAT5, CTU2, CTDP1,
MED22, TOP3A, SEH1L, XRN2, NLE1, RPS23, RPL17, EXOSC2, CDT1, SNUPN, GNL3, ZNF207, BORA, CRKL, CNOT3, PES1, RCL1, NAA20, SNIP1, GFER, PRELID3B, ENO1, WBP11, SRSF1, NOP14,
ZCRB1, UFD1, NAPA, POP1, MBTPS1, RBM48, IK, ELAC2, AK6, TBCC, UNC50, RBM17, GRPEL1, RAE1, PFDN6, UTP3, PTPMT1, NOL6, MFAP1, GINS4, KTI12, SMG1, NAA50, CEP131, HNRNPH1,
VMA12, SF3B2, INCENP, POLR2K, TMED7, MOCS3, FEN1, RMP64, ARIH1, SEC61A1, RPL15, VPS41, PPP2CA, DOHH, MYBBP1A, RPE, GINS3, CDC37, POLR1E, CINP, COPZ1, PDAP1, PCBP1, NR2C2AP, CNOT1,
HMGCS1, TPR, EIF3D, PABPN1, EIF3H, MCM3AP, URM1, CDCA5, TAMM41, TONSL, RPL36, CIAPIN1, ZBTB11, PCID2, ST20-MTHFS, FBXO5, CHMP5, MAU2, NHP2, HAUS6, HDAC3, TTI1, ATF4, MED17, GEMIN4,
ELP1, BANF1, DPH3, RPP30, C19orf53, SUPV3L1, BANP, RFT1, ADAT2, RPS2, RPLP1, RNPS1, EXOSC5, SNAP23, TICAM2, UBA5, RMI1, PI4KA, SART1, MNAT1, PCF11, UBA3, RPAP1, PSMB7, NHLRC2,
SUPT16H, POLD2, NRDE2, SRP72, POLR1B, RFC5, SYF2, UBE2L3, RAB7A, INS, MPHOSPH10, MLST8, TTK, MED6, SYMPK, CCNA2, USPL1, LSG1, ALG14, COPS8, DNAJA3, EIF4E, PGAM1, PSMG3, TOMM20,
KATNB1, TUBGCP3, NRBP1, PRPF4, OR4F4, IPO13, CUL2, POLR3F, TBCD, UBE2I, RPL38, ZNHIT3, RPL35, RBM39, GTF2F2, ZNF492, POLR2F, NFYC, GMPS, DNLZ, CDC42, EIF2B4, SNRNP40, CEP43, PPIE,
ACTR8, RPF2, COPS5, ZNF574, PAF1, PELO, HGS, MED26, CDC6, FAM86B1, NUF2, MRPL49, SPCS2, ZNHIT6, ACTR1A, PLK4, THOC1, NUDC, STX18, HJURP, NUCLEOLIN, PREB, THAP11, GTF2E1, PGS1,
PHB2, MRE11, NDC1, PLRG1, NSA2, TRAPPC11, ROMO1, WDR24, ATP6V1E1, DARS1, ESS2, RPS5, UBA52, RPL13, THOC5, PPIL2, AP2M1, NSMCE1, AHCY, CDC40, SRSF10, CMPK1, SRFBP1, NUP62, KAT5,
ANAPC1, TNPO3, COG7, NUBP1, SMNDC1, HAMP, NOTCH2NLA, PPP1R10, CHORDC1, KRTAP5-7, CFLAR, TOE1, LSM6, EBNA1BP2, KRR1, RPS7, ZNG1B, ATP5F1D, GTF2E2, PTPA, SUGP1, SF3B6, RBM19, SACM1L, WTAP,
UQCRH, VPS35, TIMM44, CUL1, POLR3C, UBC, GTF3C6, THAP12, ACTR6, UPF2, SETD1A, PMVK, VPS33A, NSMCE3, MCM6, EFL1, EEF1G, HEMK2, PYM1, COPE, CENPT, ZC3H8, NCKAP1, RGPD6, NUP98,
NUDT4, FMC1-LUC7L2, ALG1L1P, PFN1, CDK11A, VPS28, PSMG1, ELP2, POLR1H, TARS2, RRP7A, VPS51, STRAP, TBCA, CEBPZ, EIF4G2, NXF1, TAF7, BOP1, NUP160, TAF5, PPP1R7, DNAAF10, NPAT, GOSR2,
HSCB, WNK1, PPP1R11, VPS45, EIF2B1, PRPF40A, LSM4, ATP5F1E, OIP5, VPS4B, WDR1, EIF6, MCM3, MVD, UTP11, MAEA, CCT5, SNAPC4, VPS13D, SPRTN, CCDC174, DHX9, PSMG2, TUBGCP4, RPL37A,
EIF4B, DHFR, SENP6, ATR, ABCF1, HAUS8, TLN1, CCND1, GET3, RIOK1, ELOC, TAF10, KRABD5, DDOST, CHMP7, LCE1C, UTP18, KANSL3, GFPT1, DHX16, GARS1, UBAP1, UBE2H, METTL1, RPL23A,
RBAK-RBAKDN, GEMIN6, POLR1F, TTI2, ARPC4, FLII, SMG5, DOLK, SAP30BP, SPCS3, SKP2, SUMO2, PRPF3, EWSR1, MCMBP, GBF1, RINT1, CFDP1, SEC61G, CTR9, CYCS, MED1, SMARCB1, HMGN2, CSTF1,
SNRPD3, DCTN2, SRSF6, YPEL5, ATP6V1C1, CHMP3, KLC2, RBBP6, SRP19, PPARGC1B, MRPL4, MRPL45, EXOSC7, PYROXD1, PSMD12, PTBP1, COG2, SETDB1, JAZF1, RIOK2, SNRPB2, CCDC86, MIS12, TIMM9, PAGR1,
UROD, SCFD1, SART3, CNIH4, EEF2KMT, RPN2, KCMF1, RPL34, PPY, MED18, LRRC37A3, MAD2L1, IPO11, WDR48, ORC3, E4F1, ZBTB17, ZNF559, TUBGCP5, PWP1, H2BC13, CDC73, SRP68, DICER1, TTC4,
EP400, ZC3H18, CCAR1, RAC1, TRMT5, NOP16, TACC3, TEAD3, MRPL33, RARS1, NOC2L, PDPK1, HNRNPL, DDX59, PPP2R3C, GRHL2, MEPCE, SRF, EXOSC3, SDHD, PAXIP1, DDX11, GAK, EXOSC9, NOP9,
AFG2A, TERF2, TSPYL5, IPO9, ZNF468, KMT2D, TIMM23, TAF1D, DNAJC8, NRF1, TPRKB, VRK1, CWF19L2, EMC4, HAUS4, SURF6, GGTLC2, YY1, ACTR10, RBBP8, OR5K2, KRTAP4-2, LENG8, DDX23, DDX6,
BUB1, GCN1, TIMM13, NUP214, USP10, INTS14, CEP192, ORC5, AQR, SRP9, DPH1, SMARCE1, HCRTR1, RAD17, ASNS, RBM28, EARS2, GALP, SKA3, TNNT2, CFL1, SASS6, TMED2, POLR3E, MED9,
RPAP3, NDE1, NCAPD2, RPF1, LTV1, NOM1, HUS1, TIMM22, RPL7L1, NUP155, MRPL10, RTRAF, DNTTIP2, RAD51, USP8, RPL28, WDR4, TELO2, TRIM28, NELFA, ARGLU1, ANKRD20A2P, CRIPTO, NOP53, XRCC5,
VPS18, TXNL4B, RNASEH2A, MARS2, TIMM29, METTL3, MRPL12, RNF14, NBPF3, AQP7, ATRIP, HLA-C, MFN2, LARS1, FARSA, NSL1, RAD51D, EIF1, MRPL16, CENPA, BRCA1, METAP1, RUMY2, GTF2H1, INTS7,
PSME1, RPL36AL, DDX19A, INTS15, YEATS2, TIPIN, WDR46, NPIPA1, ATP5F1C, TEDC1, TRAIP, ZW10, BNIP1, FAM32A, NCAPH, DDX20, LSM5, TAF2, DCTN3, DDX18, GTF2H3, CTNNBL1, GEMIN7, 729574, PTCD3,
MRPS23, MRPS21, POGZ, CNOT9, OSTC, SMN2, NDUFAB1, TSFM, ITGB7, CFAP20, SEM1, ATP6V1D, POLR2H, RHOA, OR1D2, MED7, CAP1, SKP1, ATP6V0A1, DDX1, DPH6, ADAR, CCNK, DNAJC11, STXBP3,
MYADM, ANKRD49, GRWD1, NKAPD1, SLC25A19, MRPL55, FEM1A, RRP15, NAF1, TAF8, KIF20A, KIF14, EXOC7, DPH2, PPRC1, MRPL14, ZNF407, AGAP6, HYPK, EPN3, BRF1, GATAD2A, SRRM2, SLC25A3, CYFIP1,
BRK1, SLC25A10, ATP5ME, GSDMA, TCOF1, ORC1, NAA25, GLMN, HSPA5, POTEG, SLC35B1, RPIA, ERBB2, PDZK1IP1, RTTN, SPDL1, TBC1D3B, AGAP5, TBCE, SCD, EIF4G1, ACTG1, STRIP1, FNTA, GTF2A1,
MICOS10, CENPH, PFDN1, C11orf68, TSEN34, TFIP11, NUCB1, MRPS16, YEATS4, RTF2, PNKP, WDR26, TICRR, STX5, UTP23, DIS3, BTF3L4, ATP6V1H, ATL2, UGP2, URB2, MRGBP, MYO1H, GJA3, PTP4A2,
H2BC4, SGF29, RPL41, H2AX, ADAT3, PSMB1, HIRA, POLRMT, ARHGEF7, SPDYE1, NFYB, SDAD1, VPS54, ANAPC5, PNPT1, PPIH, U2SURP, MIOS, VMP1, AATF, INTS2, RNF40, NOL8, NPIPB5, RNASEH2C,
MZT1, NOLC1, VPS29, DDX24, NDUFS5, COG6, SKIC8, UGCG, KNTC1, SUGT1, DRAP1, H2BC6, COG1, NPIPA5, NBAS, PTK2, MED28, GTF3C5, AURKA, DNAJC9, SNRPA, TPT1, CCT7, GAR1, MRPS10,
DIMT1, TRAF2, USP7, SDC1, CXCL14, DSN1, LINC03124, UBXN4, XRCC1, TMSB10, ACO2, ERVW-1, TNFSF10, DDX21, CPSF6, MOG, OR7A17, POLR3D, TAF6L, ACACA, OTOP1, CCDC59, DPF2, LEMD2, NUBP2,
DENR, LSM11, RASA4, C1D, EXOSC1, POLG2, SIGLEC14, RBM4, ALYREF, C19orf25, MRPS12, UNC45A, NIPBL, ZNF254, PLEKHN1, ICE1, PHAX, CHLSN, TUBB8, PRDM10, ANAPC13, FIP1L1, FTSJ3, DPY19L2, GTF3C1,
NOL7, TEX10, MIB1, PTPN11, NOL11, ALG8, EXOC5, TOR2A, EEF1B2, POP4, DDX5, MAD2L1BP, DDX27, IFITM2, PPP1CA, TUBGCP6, TRPM7, GLE1, SEC16A, ZFP69B, YJU2B, AARS2, XRCC3, MRPL43, CLASRP,
RPAP2, DR1, ELP4, TUBA1C, ANKRD11, WBP1L, H2AC12, MYH9, SPATA31A6, H2BC14, DDX39B, PPAT, TERF1, STRN, TOP1, ATP6V0D1, PALB2, LRPPRC, PDCD6, OR1E2, OGFR, MRPL53, NUP153, ZNF284, BDP1,
DYNLL1, ANAPC10, NELFCD, CENPX, DCTN4, PITRM1, CNEP1R1, SDHB, BUD13, WDR83OS, MRPS6, CENPC, MTPAP, KRT8, TFDP1, WDR70, EMC6, TSEN2, FAM25G, WRAP53, BCL2L1, PHF12, GTF2H2C, MED24, KDM8,
CHCHD1, KLF7, PSMC4, RPL17-C18orf32, YBX1, PNISR, VARS2, EGLN2, RCC1L, WDR59, SFSWAP, STAT5A, ATP5MF, COX7C, MPDU1, RFC4, CXXC1, RCOR1, PPP1R15B, SEC63, RNF8, H3C13, ACLY, RPS19BP1, CWC25,
RSRC2, TTC1, LAMTOR2, SSBP3, MRPL9, RYR1, NOS1AP, BARD1, WDHD1, AKIRIN2, PABIR1, CENPP, CHTF8, DDX52, TUSC3, TP53RK, MRPS5, CAMLG, TBC1D16, GPX4, PCYT1A, COMMD8, SDHAF2, PDCD6IP, SNRNP48,
CHKA, DCLRE1B, MRPS22, NPB, CDK2, SRCAP, GMNN, BCAS2, BTAF1, SAMM50, MED10, TIMCC, UXS1, NDUFAF8, ZNG1C, YJEFN3, RRP9, PARS2, RAC3, SIN3A, NPM1, ATP5F1B, MRPS14, CDK4, PSMC2,
HMGB1, CMKLR1, MTRNR2L8, OR4A5, ISG20L2, UTP25, NCAPG2, MEIS3, GTF2F1, PSG8, RTEL1, RNF20, TMED8, HMGCR, PXN, OPA1, BHMT2, SPRING1, PPIAL4D, COX6C, POU5F1B, UCHL5, NUP54, TUBD1, TOPBP1,
OR4S1, MRPS7, RNF4, CDK6, STX4, GPR17, METAP2, ZBTB35, TRNP1, EXOC4, BRCA2, CLSPN, NAA35, ETFB, ZNF506, ICE2, RAB5C, CHMP4B, GNG5, MRPS27, NDUFB4, SLC2A1, CCT6A, HSPA14, OLFML3,
RXRA, MRPL39, HSPE1-MOB4, HSD17B12, DHX36, VEZT, CSDE1, GUCA2A, USP39, KLF5, AAAS, ARPC3, PPAN-P2RY11, CLPS, ILK, ADSS2, MRPL34, EXT1, COIL, HMGA1, MRPS31, XRN1, TGS1, GABPA, GTF2H2,
CACNB3, DLG1, GPR61, TMED10, H2BC3, LRRC37B, COMMD5, RPL29, WDR25, TPX2, OR2T5, MRPL27, KLHL11, SDHC, CNN2, KNL1, MAGOH, CSNK1A1, COMMD3, SRPRA, FOXD4L6, OR1J1, ACIN1, KPNA6, LINC02875,
RHOQ, STIMATE-MUSTN1, ESF1, RBSN, CIT, NSMCE2, CCDC78, FCHO2, BCAR1, ATP5F1A, COG4, SLC4A5, MRPL38, PMM2, HAPSTR1, ARGFX, LSM12, RHEB, NASP, RPL30, MED31, HAX1, SPDYE2, TUBA1A, GOLGA6A,
VPS72, RARS2, HAPLN2, ABHD11, COA7, PNO1, FERMT2, PSMD8, MED29, LAMTOR4, REV3L, INTS8, MRPL57, SSB, CFD, ARFRP1, GPHRA, NFKBIE, SYT1, TRMT61A, TFPT, MYL4, EPC2, ZNF816-ZNF321P, TMEM240,
NOPCHAP1, ACTA1, NFRKB, HOMER3, MRPL28, OGDH, OR2M3, ZNF253, MST1, OR6F1, COPS2, DRG1, LAMTOR1, SLC25A26, POTEC, PTAR1, NCOA4, STIL, MRPL15, PRPF18, SAP130, ARMC5, MCRS1, RHBDF1, CSH2,
MRPL18, CHST8, TAF1A, LSM10, CPNE7, JMJD6, GGNBP2, NBEAL1, CBX1, SLX9, ALDH18A1, SMURF1, FRG2, PKD1, WDR33, RRP1, ZNF217, HARS2, NOL12, MEX3A, ORC4, RFFL, TTF2, GFM1, INTS10,
C1QTNF1, PDK2, CADM4, WWTR1, UBQLN4, TMEM130, MRPS35, ATXN10, SEPHS2, YAE1, RANBP2, ZSCAN20, LYSMD1, PPP1CB, NPEPPS, RPL13A, TOMM70, SERBP1, SYVN1, BAP1, DDX19B, EPOP, TIMM17A, NAGLU, MANF,
SOX15, AAMP, SLC25A48, GPI, TADA3, MT1G, GTF3C2, GNPNAT1, TRIM49C, SMC6, SEC61B, IHO1, STON1-GTF2A1L, FOXL2, LIPE, NUMBL, ATP5PB, MXRA7, MRPL54, STARD7, USP21, RANBP3, CCDC144NL, USH1G, ERCC3,
LIN9, CLDND1, LIN54, SARS2
